Organism: Homo sapiens
Source: Harmonizome dataset CMAP Signatures of Differentially Expressed Genes for Small Molecules
Set type: small molecule perturbation
Association: gene-small molecule associations by differential expression of gene following small molecule perturbation
Measurement: gene expression by microarray

Increased expression (100):
ABCA7, ABCC6, ADCY6, ADGRL1, ARHGEF38, ARID1A, ARL15, ASTN2, ATAT1, ATP13A2, ATXN7L1, BTRC, C9orf40, CATSPERZ, CLDN11, CNNM1, CNPPD1, DIPK1A, DNAJB5, DOCK5, EMC1, EPHB2, ERMAP, ERO1B, ETV1,
FASTKD2, FBXL15, FBXL7, FGF13, FHIP2B, FKBP10, FLT1, FRMPD1, FYB1, GLYR1, HOOK1, HOXA4, ID4, IGHMBP2, IL11, IRF2BP1, KIF5C, KMT5A, LEF1, LIMK2, MAK, MAP1B, MAPT, MBD2, MC2R,
MMP14, MR1, MRPS12, MX1, NELL2, NPEPL1, ORC5, PAFAH2, PASK, PBX2, PBXIP1, PDE12, PDE4DIP, PDGFB, PEX6, PICALM, PICK1, PLEKHO1, PLK4, RAB31, RAB36, RALGAPA1, RARG, RBM34, RNASE4,
RUNX1, RXRB, SAPCD1, SEC14L2, SH3TC2, SHMT1, SLC19A1, SMG7, SOX4, SP1, SPTAN1, SREBF2, SYCP1, TBCD, TMEM231, TMT1A, TNK1, TRIM3, TRMU, TSFM, TUBA3C, UAP1L1, ZER1, ZNF224, ZNF428

Decreased expression (99):
ABHD4 ACTG2 ACVR2B ADGRF1 AFAP1 AHR ARHGEF26 ATF7IP2 ATP8B1 BDH1 C8ORF60 CASP7 CASZ1 CCNT1 CDH7 CDON CHAC1 CHRNB1 CLEC10A CLEC16A CLEC2B CLN6 CLUHP3 COLGALT2 CTSK
CYP26B1 DNAJC28 DOCK1 ELP6 ELSPBP1 ENTPD5 EPPK1 FAAP24 FSTL3 GALK1 H2AC11 JCAD JUNB KRT15 KYAT1 LLGL2 LY6G5C MATCAP2 MED22 MOXD1 MTERF4 MTNAP1 MYL12A NACA2 NCS1
NOCT NPR3 NT5M OSMR PACS1 PBLD PGAP6 PHLDA3 PIP5K1C PLEKHM2 PPM1H PPP2R3B PRR7 PTGS2 PTK6 RAB11FIP3 RAB3A RFNG RNF2 RPP25 SCML2 SCN1B SECISBP2 SECTM1 SLC12A9
SLC17A5 SLC25A40 SLC2A8 SP140L SPEG SPRYD7 SRD5A3 SUZ12P1 TGFBI TIGD6 TMC5 TMEM212 TNFRSF14 TNFSF13 TRAF5 TRAPPC14 TSC22D4 TUT1 USP6 VEZT XPNPEP3 ZNF253 ZNF324 ZNF862

Gene list: isocarboxazid-7383
